Set: Genes Up-Regulated In Expression In Human Biceps Brachii From Myotonic Dystrophy 1 Patients GSE60487
Species: Homo sapiens
Database: Enrichr library HDSigDB Human 2021
Study: GSE60487
Set type: gene signatures collected for Huntington's disease research
Resource: https://www.hdinhd.org/

Genes (1202):
A1BG AACS AAK1 AARD ABCA12 ABCA13 ABCD4 ABHD17C ABHD18 ABI2 ACACB ACAN ACSBG1 ACSF2 ACSM2A ACSM2B ACTA2 ACTR3B ADAM29 ADAM32 ADAMTS4 ADGRF1 ADGRL3 ADRA1A ADSS1
ADTRP AFMID AGBL4 AGMO AICDA AK7 AK9 ALDH6A1 ALG5 ALOX12B ALX4 AMER3 ANKMY1 ANKRD22 ANKRD31 ANKRD34C ANKRD40 ANKRD45 ANKS4B ANXA3 AOPEP AP1S3 AP3B2 AP5B1 AP5S1
APBA2 APOBEC3B APOBEC3D APOBEC3F APOBEC3G APOBEC3H ARFGEF3 ARHGAP11A ARHGAP20 ARHGAP22 ARHGAP8 ARHGEF38 ARHGEF4 ARL16 ARMC9 ARSK ART4 ASB18 ASB2 ASB3 ASGR1 ASH2L ASRGL1 ASTN2 ATAD2
ATF6B ATG10 ATG13 ATL1 ATL2 ATM ATP10B ATP11A ATP1B2 ATP2A1 ATP8A2 ATP8B1 ATXN7L2 B3GNT6 BAG3 BAG6 BAIAP2L1 BARHL2 BARX2 BAZ2B BBS1 BCL2L15 BCOR BEND2 BEND4
BICRA BIN1 BLM BLOC1S6 BMPR1A BPIFB1 BRF1 BRI3BP BRICD5 BRINP1 BRS3 BTLA BTNL9 C1QTNF1 C1QTNF6 CA13 CA14 CACNA1D CACNG2 CALN1 CAPN13 CARD14 CASP16P CASP8 CASP9
CATSPERD CBLN1 CBLN2 CC2D1A CC2D1B CCDC120 CCDC122 CCDC125 CCDC149 CCDC150 CCDC158 CCDC159 CCDC162P CCDC32 CCDC83 CCDC85B CCER1 CCN1 CCR4 CCZ1 CCZ1B CD151 CD72 CD96 CDC20B
CDC42BPB CDH1 CDH10 CDH18 CDH6 CDHR3 CDHR4 CDIN1 CDS2 CEACAM19 CEACAM3 CEACAM4 CEBPD CELA2A CELA2B CELF5 CENPK CENPN CEP152 CEP76 CFAP157 CFAP221 CFAP251 CFAP54 CFAP65
CFAP69 CFAP92 CHAF1B CHEK1 CHRFAM7A CHRNA7 CHST15 CHST5 CHST6 CIAO3 CKAP2L CLCA4 CLDN4 CLEC3A CLPP CNBD2 CNDP1 CNKSR3 CNNM1 CNOT10 CNTN6 CNTNAP1 CNTNAP3 CNTNAP3B CNTNAP3C
COA8 COL22A1 COL27A1 COL6A5 COMP CORIN CORO2A COTL1 COX6B2 CRCP CREG2 CRISP1 CRTAM CSF2RA CSF3 CSMD1 CSMD2 CSMD3 CSRP1 CTCFL CTF1 CX3CL1 CXCL17 CYB561A3 CYB5R5
CYP17A1 CYP1A1 CYP1A2 CYP2C18 CYP2F1 CYP2F2P CYP3A5 CYP8B1 CYSLTR1 DACT3 DAGLB DAND5 DAPK2 DAW1 DAZ1 DAZ2 DAZ3 DAZ4 DAZL DBF4 DBNDD1 DCAF11 DCLK2 DCST1 DCTN6
DDHD1 DEFB118 DENND3 DENND5B DENND6B DGKZ DHRS2 DLG5 DLGAP1 DLGAP2 DMC1 DNA2 DNAAF10 DNAAF9 DNAH2 DNAH7 DNAJC7 DNM2 DNMBP DNMT3B DOCK10 DOK6 DPH1 DPP10 DPP9
DPPA3 DPPA4 DPY19L3 DSEL DUSP18 DUSP7 DYM DYNC2LI1 E2F5 ECHDC1 ECSIT EDA EDF1 EEF1A2 EEF2KMT EFHB EGF ELAPOR1 ELAVL3 ELF3 ELF5 ELMO1 ELMOD1 ELMOD3 ELOF1
EPHA10 EPHA5 ERBB2 ERBB3 ERCC1 EREG ERGIC3 ERI3 ESRP1 ETFB ETS1 EXO1 EXTL3 F11R F2RL3 F3 FAAP24 FADS1 FAM110C FAM117B FAM131A FAM161A FAM184B FAM186A FAM221A
FAM221B FAM234B FAM241A FAM86B1 FAM86B2 FANCA FANCD2 FARP1 FBLIM1 FBP2 FBXL12 FBXL18 FBXL2 FBXO16 FBXO27 FBXW12 FBXW5 FCRL2 FEZ1 FGA FGF20 FGF23 FGF5 FGFR2 FHIP1A
FHL2 FKBP11 FLNC FLVCR1 FMNL1 FN3K FOXA1 FOXF1 FRG2 FRG2B FRG2C FRMD5 FRMPD2 FRMPD2B FRMPD3 FRRS1L FSD1 FSIP2 FUT9 FXYD1 G6PC3 GABRA1 GABRB1 GABRG1 GAD1
GAD2 GAK GALNS GALNT18 GCM1 GCNT3 GEMIN2 GEMIN6 GFOD2 GGCX GINS1 GJC1 GLIS3 GLT1D1 GLUL GNA11 GNG4 GNGT2 GOLGA2 GOLGA3 GOLGA7B GP2 GP6 GPN2 GPNMB
GPR12 GPR157 GPR17 GPR173 GPR75-ASB3 GPR83 GREB1 GRHL1 GRIA4 GRIN2A GRM5 GRM6 GRM7 GSDMA GSG1 GSG1L GSX1 GTF2H3 GTF2IRD1 GTF2IRD2 GTF2IRD2B HAMP HARBI1 HAT1 HCAR1
HDAC10 HDAC6 HDHD5 HECW1 HES2 HFE HGS HHLA1 HIF3A HMGA2 HNF1A HOATZ HOGA1 HPSE HRC HRH4 HRK HSD17B13 HSD17B2 HSD17B4 HSDL1 HSF1 HSFY1 HSFY2 HSH2D
HSPG2 HTR1D HTR2C HTR7 HTRA4 ICA1 IFIT3 IFT56 IGDCC3 IGF2BP1 IGF2BP3 IGFL2 IGFL3 IGFL4 IGHMBP2 IL10 IL12RB1 IL18R1 IL19 IL4R IMPA2 IMPG2 INO80C INTS6L INTS7
IPCEF1 IQCN IRF9 IRGM IRGQ IRX2 ITGA3 ITGAX ITPRID1 IYD IZUMO1 JKAMP JMJD7-PLA2G4B JTB KCNA1 KCNE1 KCNE4 KCNG4 KCNH7 KCNJ15 KCNJ16 KCNJ5 KCNMB1 KCNN1 KCNQ1OT1
KCNQ3 KCTD16 KCTD18 KDM1A KHDC1 KHDC1L KIAA0319L KIAA1210 KIAA1549 KIAA1614 KIF18B KIF6 KIRREL3 KLC3 KLHL6 KLK1 KLK10 KLRC4-KLRK1 KLRK1 KREMEN1 KRT8 KRTAP3-3 KSR2 L2HGDH L3MBTL2
L3MBTL4 LAT LAX1 LBX2 LCLAT1 LCTL LGSN LHFPL5 LILRA5 LIN28B LIN52 LIPF LIPH LLGL1 LLGL2 LOXL2 LOXL3 LPAR3 LPIN3 LRCH2 LRG1 LRIG2 LRP2 LRRC41 LRRD1
LRRIQ3 LRTOMT LRWD1 LY6G5B LYPD5 LYRM4 LYRM7 LZTFL1 MACC1 MAFF MANSC1 MAOA MAP3K9 MAPK3 MAPK9 MARCHF4 MARCHF9 MAST1 MAST3 MATN3 MBOAT2 MBTD1 MCM5 MCOLN1 MCTP2
MDFIC MED17 MEFV MEIOC METTL21A METTL2A METTL2B MGAT4EP MIA MIAT MINAR2 MIP MIPOL1 MIR202 MITF MKNK1 MKRN3 MLANA MLX MMS22L MOBP MOCS1 MORC4 MOV10L1 MPP4
MPZL2 MPZL3 MR1 MRM3 MRNIP MROH7 MRTFB MSANTD1 MSH5 MSI1 MSRB3 MTBP MTMR4 MTO1 MUC16 MUC20 MYH11 MYH2 MYO3B MYOM1 MYT1L NAA40 NAIP NANOG NANOGP1
NANOGP8 NANOS2 NAPB NCAPG2 NCCRP1 NCDN NCF1 NCF1B NCF1C NDUFA13 NDUFS7 NEBL NEK2 NEK4 NEK5 NEUROD2 NEUROD4 NFASC NFKBID NIBAN3 NKX2-1 NKX6-1 NLRC3 NLRP2 NLRP7
NMNAT1 NMUR1 NOAZFP NOCT NOS1 NOTCH4 NOTO NPC1L1 NPFFR1 NPHP3 NR1H2 NR2C2 NR4A1 NRG1 NRG2 NSG1 NSUN2 NSUN4 NTRK3 NUBP2 NUDT22 NUGGC NUP160 NVL NXNL2
NXPE2 OCLN ODAD3 ODF2L OLFM3 ONECUT3 OPCML OPHN1 OPN4 OPRM1 OR4K2 OR51E2 OR52N5 OR8H1 OR8H2 OR8H3 OSBP2 P3H1 P3H2 P3H4 PAPLN PATE1 PAWR PCBD2 PCBP3
PCDH11X PCDH11Y PCDH15 PCDHA9 PCDHB10 PCDHB15 PCDHB3 PCDHB9 PCNX2 PCSK1 PCSK2 PCYT1B PDE1B PDE3B PDE4C PDE6A PDE6B PDIA5 PDK2 PDZD7 PERM1 PEX26 PGAM2 PGAM5 PGM1
PHACTR1 PHKA1 PHLDB3 PIDD1 PIF1 PIGB PIGF PIN1 PIR PITPNM1 PITX1 PIWIL1 PKD1L2 PKDCC PKP2 PLA2G4B PLAC8 PLCXD1 PLD5 PLD6 PMCH PMCHL1 PMCHL2 PML PNMA2
PNPLA1 PNPLA2 PNPO POLE POLH POLR2J POLR2J2 POLR2J3 POPDC2 POU3F1 POU3F3 POU6F2 PPARG PPIL6 PPP1R10 PPP1R14A PPP1R14D PPP3R2 PRAM1 PRDM16 PRDM6 PRKAB1 PRKAG2 PRKX PRKY
PRND PRR14 PRR19 PRR23A PRR23B PRR23C PRSS27 PRSS40A PRSS40B PRSS8 PRXL2C PSD4 PSMD13 PTAFR PTK7 PTPRQ PTPRS PUS1 PUS10 PYCR3 PYGM QTRT2 RAB11FIP4 RAB26 RAB27B
RAB33B RAB36 RAB3B RAB3C RAB3IP RABL2A RABL2B RAD21L1 RADIL RAG1 RALYL RANBP17 RAP1GAP2 RASA4 RASA4B RASEF RASGRP4 RASSF6 RBFOX3 RBM38 RBM46 RBP2 RCAN1 RCAN3 RCC2
RDH13 RDH5 REX1BD RFT1 RFTN2 RGS12 RGS22 RHBDL2 RHCE RHD RHOH RIBC2 RIMKLA RIPPLY3 RND1 RNF222 RNF32 ROBO2 RPAP2 RPE RPE65 RPEL1 RPS6KB2 RSPH1 RSPH10B
RSPH10B2 RUNDC1 S100A1 S1PR3 SACK1F SAG SAMD15 SARDH SARNP SBSPON SC5D SCAMP4 SCIMP SCN11A SCN2A SCUBE1 SCUBE3 SDK2 SDR16C5 SEC14L1 SEC14L4 SEC24D SEH1L SELE SELENOO
SEMA4C SENP7 SEPTIN14 SEPTIN3 SERF1A SERF1B SERINC5 SERPINB13 SERPINE2 SERTAD1 SFI1 SFMBT1 SFT2D1 SFTPB SFXN2 SFXN5 SGCZ SGO2 SGSH SGSM1 SH2D1B SH3BP5 SH3GL3 SH3RF2 SH3TC2
SHISAL1 SHMT1 SHPK SIDT1 SIGLEC10 SIGLEC11 SIGLEC14 SIGLEC16 SIGLEC5 SIK2 SINHCAF SKA1 SKIDA1 SKP2 SLA2 SLC10A5 SLC11A1 SLC15A1 SLC16A4 SLC16A5 SLC1A2 SLC1A6 SLC22A1 SLC24A4 SLC25A26
SLC25A29 SLC25A51 SLC25A52 SLC26A11 SLC26A2 SLC29A4 SLC2A14 SLC2A3 SLC2A6 SLC30A8 SLC35A3 SLC35E3 SLC38A1 SLC38A11 SLC39A2 SLC44A4 SLC4A5 SLC51A SLC52A1 SLC52A2 SLC5A5 SLC5A8 SLC60A2 SLC68A1 SLC6A11
SLC6A15 SLC6A4 SLC7A11 SLC7A14 SLC7A9 SLC8A3 SLC9A1 SLCO1A2 SLCO4A1 SLCO4C1 SMYD4 SNCB SNTG2 SNX22 SNX30 SPACA6 SPACA9 SPAM1 SPATA33 SPATA6L SPATS2 SPC25 SPDYE4 SPEG SPN
SPTLC1 SRARP ST18 ST6GAL2 ST6GALNAC6 STAC2 STAMBPL1 STAP2 STAR STAT3 STC1 STPG1 SULT1A1 SULT1A2 SULT1A3 SULT1A4 SULT1C2 SULT1C3 SULT1C4 SUOX SVOP SYCP3 SYNE3 SYNJ2 SYNJ2BP
SYNPR SYP SYT15 SYT15B SYT6 SYTL1 TAF8 TANGO2 TAT TBC1D1 TBC1D12 TBC1D17 TBC1D31 TBC1D32 TBC1D8B TBR1 TBX1 TBX18 TBX19 TBXA2R TCF21 TCTN2 TDRD12 TERB1 TERF2
TESC TEX9 TFAP4 TFDP2 TIPE1 TLCD3B TMC2 TMC4 TMC6 TMC7 TMEM116 TMEM130 TMEM138 TMEM150B TMEM154 TMEM156 TMEM200C TMEM205 TMEM212 TMEM45A TMEM45B TMEM68 TMPRSS4 TNFRSF17 TNFRSF25
TNFSF13 TNFSF15 TNK2 TNNI2 TNNT3 TNS1 TOGARAM2 TOMT TONSL TOPAZ1 TOR3A TP53INP2 TPD52L3 TPM1 TPSG1 TRAPPC2 TRAPPC9 TRDMT1 TRIB3 TRIM50 TRIM6 TRIM71 TRIML2 TRMT9B TRPM1
TRPM4 TRPM6 TRPM8 TSLIG3C TSPAN10 TSPAN31 TTC16 TTC22 TTC23L TTC29 TTC38 TTC39C TTC6 TTLL6 TTPA TUBA8 TUBGCP4 TXK TYW5 UBE2C UBE2S UBXN10 UBXN2A UGT2B10 UGT2B11
UGT2B15 UGT2B17 UGT2B28 UGT2B4 UGT2B7 UNC80 UPB1 UPK1B USHBP1 USP39 USP6NL UTP6 VANGL2 VAX1 VEGFA VHL VIPR2 VMAC VWDE WDPCP WDR13 WDR3 WDR31 WDR54 WDR62
WDR72 WDR83 WDR93 WEE1 WNK2 WNK3 WNT16 WNT9A WSCD2 WWC1 XPNPEP3 XRCC2 XYLB YAP1 YBX2 YIF1B ZBTB25 ZFP2 ZGRF1 ZKSCAN3 ZKSCAN4 ZMYND10 ZNF107 ZNF117 ZNF160
ZNF169 ZNF208 ZNF213 ZNF250 ZNF251 ZNF267 ZNF276 ZNF286A ZNF286B ZNF341 ZNF347 ZNF362 ZNF385C ZNF419 ZNF429 ZNF483 ZNF486 ZNF490 ZNF506 ZNF532 ZNF595 ZNF606 ZNF665 ZNF679 ZNF687
ZNF707 ZNF708 ZNF716 ZNF718 ZNF722 ZNF726 ZNF728 ZNF729 ZNF732 ZNF735 ZNF768 ZNF773 ZNF791 ZNF836 ZNF841 ZNF880 ZNF90 ZNF91 ZNF99 ZNHIT1 ZNRF3 ZPLD2P ZSCAN2 ZSCAN5A ZSCAN5B
ZSCAN5C ZSCAN5DP
